Organism: Homo sapiens
Source: Enrichr library RummaGEO DrugPerturbations 2025
Set type: genes differentially expressed after treatment with a drug or compound
Resource: https://rummageo.com/

Up-regulated or higher (1588):
AAK1, ABAT, ABCA2, ABCA7, ABCB1, ABCC1, ABCC4, ABCD2, ABHD15, ABHD2, ABL2, ABLIM1, ABRACL, ACACA, ACD, ACER3, ACOT9, ACTR2, ACTR3, ADAM10, ADAMTS1, ADAMTS2, ADAMTSL5, ADAR, ADARB1,
ADGRB1, ADGRB3, ADGRE5, ADGRG6, ADGRL1, ADGRL3, AFF1, AFF4, AGAP2, AGFG1, AGL, AGO2, AGPAT2, AGPS, AK1, AK3, AKAP1, AKAP11, AKAP12, AKAP13, AKAP9, AKT3, ALDH1A2, AMER1, AMOTL1,
ANKRD11, ANKRD17, ANKRD29, ANKRD50, ANKS1A, ANO7, ANP32A, ANP32E, ANXA11, ANXA2, ANXA3, AP1S3, AP2B1, AP3D1, AP5B1, APBB1, APOBEC3B, APP, APPL1, ARAP2, ARCN1, ARF4, ARFGEF1, ARHGAP11A, ARHGAP17,
ARHGAP21, ARHGAP29, ARHGAP32, ARHGAP35, ARHGAP40, ARHGEF11, ARHGEF12, ARHGEF16, ARHGEF26, ARHGEF28, ARHGEF3, ARHGEF33, ARHGEF5, ARID1B, ARID3A, ARID5B, ARPC1B, ARPP19, ARRDC1, ARSJ, ASB1, ASH1L, ASPM, ASPNAT, ASXL2,
ASXL3, ATAD3B, ATG2A, ATG9A, ATM, ATN1, ATOH8, ATOSA, ATP11B, ATP11C, ATP13A3, ATP1A4, ATP5MK, ATP5PF, ATP6V1C1, ATP6V1H, ATP7A, ATP8B2, ATRX, ATXN1, B2M, B3GNT3, B3GNT5, B4GALT5, BAHCC1,
BARX2, BASP1, BATF3, BAZ2A, BAZ2B, BBIP1, BBX, BCAN, BCCIP, BCHE, BCLAF1, BCOR, BCORL1, BDP1, BEND4, BEND7, BEX2, BICD2, BIRC6, BLMH, BLTP2, BMF, BMPER, BMPR1A, BMPR2,
BOD1L1, BPNT2, BPTF, BRD10, BRINP3, BRWD3, BSPRY, BTBD3, BTN2A2, BUB1B, C14orf132, C19orf47, C1orf21, C21orf58, C2CD4C, C5orf63, C6orf132, C8orf34, CA2, CABLES1, CACNB4, CADM1, CADPS2, CALD1, CAMK1D,
CAMK2N1, CAP1, CAPN15, CAPRIN1, CAPZB, CARD6, CARMIL2, CASP8, CAV1, CAV2, CAVIN4, CBL, CBX3, CC2D1A, CC2D2A, CCBE1, CCDC120, CCDC149, CCDC160, CCDC186, CCDC22, CCDC39, CCDC50, CCDC68, CCDC69,
CCDC9B, CCT7, CCT8, CD19, CD2AP, CD37, CD9, CDH12, CDH4, CDK11A, CDK11B, CDK12, CDK14, CDK18, CDKL2, CDKN2C, CDON, CELF2, CELSR2, CELSR3, CEP135, CEP15, CEP350, CEP44, CFAP298,
CFAP45, CFH, CGN, CHAD, CHAF1A, CHD4, CHD7, CHMP1B, CHN1, CHPF2, CHST12, CHST15, CHUK, CIITA, CLASP1, CLCN4, CLCN5, CLIC1, CLINT1, CLOCK, CLPX, CLSPN, CLSTN1, CLTB, CLTC,
CMTM6, CNOT1, COA7, COBLL1, COL1A1, COL24A1, COL25A1, COL27A1, COL4A4, COL4A5, COL4A6, COMMD3-BMI1, COPB2, CORIN, CORO2B, CORO6, COX11, CPAP, CPEB4, CPPED1, CREB1, CREBBP, CREBZF, CRIM1, CRIP3,
CRMP1, CRYBG3, CSNK2A2, CSRNP3, CTBP2, CTIF, CTNNA1, CTNNBIP1, CTNND2, CTR9, CTSV, CTSZ, CTTN, CUEDC1, CUL2, CUX1, CXADR, CYB5A, CYB5R2, CYB5R4, CYP26A1, CYP26B1, CYTH3, DACH1, DAPK1,
DAZAP1, DBNDD1, DBNDD2, DCAF13, DCAF16, DCAF6, DCDC2B, DCTN5, DCUN1D1, DDAH1, DDB1, DDHD2, DDI2, DDR1, DDX46, DDX52, DDX56, DENND11, DENND4C, DFFA, DGKH, DGKZ, DHFR, DHRS3, DHX8,
DIAPH1, DIDO1, DIP2B, DIPK1B, DIXDC1, DKK3, DLG1, DLG5, DLX2, DMD, DMXL1, DNAH11, DNAJC11, DNAJC13, DNAJC15, DNAJC2, DNAJC22, DNAJC28, DNMT1, DOCK3, DOCK4, DOCK8, DOCK9, DOK3, DOK6,
DONSON, DPEP2, DPP8, DPYSL5, DROSHA, DSC3, DSE, DSPP, DST, DTNA, DTX1, DUSP3, DUSP6, DVL1, DVL3, DYNC1LI2, DYNLT3, DYRK2, E2F1, E2F2, E2F5, ECD, ECHDC2, ECI2, ECT2,
EDIL3, EDNRA, EEF1E1, EFR3A, EGLN2, EIF2AK2, EIF4G1, EIF4G3, EIF5B, ELAVL2, ELF4, ELK4, ELL3, ELOC, ELOVL6, EMILIN2, EML3, EML4, ENAH, ENC1, ENGASE, ENKD1, ENTPD7, ENTPD8, ENTR1,
ENTREP2, EPAS1, EPB41L1, EPB41L2, EPB41L3, EPCAM, EPHA2, EPHA7, EPM2AIP1, ERAP2, ERBB2, ERBB4, ERBIN, ERC1, ERC2, ERCC2, ERCC6L, ERCC6L2, ERGIC1, ERO1B, ESCO1, ESRP2, ETF1, ETV1, ETV4,
ETV5, EXOC8, EYA4, F12, FA2H, FAIM, FAM107B, FAM111B, FAM168A, FAM171A1, FAM199X, FAM222B, FAM241A, FAM91A1, FANCB, FARP1, FAT4, FBH1, FBN2, FBRS, FBXL16, FBXL20, FBXW11, FCHO1, FCHSD1,
FER, FGF9, FGFR3, FGFRL1, FHIP1A, FHOD1, FKBP1B, FLOT1, FLT1, FMN2, FNIP2, FOXF2, FOXO1, FOXP4, FREM1, FREY1, FRMD4B, FRMPD4, FRYL, FSCN1, FSCN2, FST, FURIN, FYCO1, FZD5,
GALNT10, GALNT6, GAN, GAPDHS, GAPVD1, GAS2L1, GATA2, GATA6, GATD1, GCC2, GCSAM, GDF15, GDF7, GEMIN6, GFI1, GFOD2, GGA2, GGH, GIGYF1, GJA5, GJB7, GJD3, GK, GKN1, GLI3,
GLIS2, GLIS3, GLRX, GLRX3, GLT8D2, GMIP, GMPR, GNAL, GNAQ, GNB1, GNB4, GNG10, GNL2, GNL3L, GNPDA1, GNPDA2, GOLGA2, GOLGA4, GOLGB1, GOLIM4, GPATCH4, GPATCH8, GPC6, GPD1L, GPD2,
GPM6B, GPR157, GPR161, GPR162, GPRC5A, GPRIN3, GREB1L, GSE1, GSG1L, GSK3B, GSPT1, GSR, GTF3C1, GTF3C4, GUCY1B1, GULP1, GXYLT2, HAPLN3, HAUS1, HCFC1, HDAC1, HDGF, HDGFL2, HDLBP, HEBP2,
HEG1, HELZ, HERC2, HEY1, HID1, HIP1, HIPK1, HIPK2, HIVEP1, HIVEP2, HLA-DMB, HLA-DQB2, HLA-DRB1, HLA-DRB3, HMGA1, HMGA2, HMGB1, HMGB3, HNRNPA2B1, HNRNPA3, HNRNPD, HNRNPH2, HNRNPR, HNRNPUL1, HOMER1,
HOMER2, HOOK3, HOXA1, HOXA11, HOXA2, HOXB2, HOXB3, HOXB5, HOXC10, HOXC8, HOXD10, HOXD11, HOXD9, HPS3, HSBP1L1, HSPA14, HSPA4, HYCC2, ICAM5, ICMT, ID1, ID2, ID3, IDH3B, IFI35,
IFIH1, IFIT1, IGF2BP1, IGF2BP2, IGF2BP3, IGFBP5, IGFBPL1, IGLON5, IGSF9B, IL6ST, ILRUN, IMPDH1, INPPL1, INTS6L, INTS8, IPPK, IQSEC1, IRAK1, IRF6, IRGQ, IRS1, ITGA1, ITGA8, ITGAV, ITGB1,
ITGB3, ITM2C, ITPKB, ITPR2, ITPR3, ITSN1, ITSN2, JHY, JMJD7-PLA2G4B, JMY, JPH3, JRK, KAT6A, KAT6B, KATNAL1, KCNB2, KCNC4, KDM4B, KDM5B, KDSR, KHDC4, KIAA0232, KIAA0319, KIAA0513, KIAA1671,
KIAA1958, KIF13A, KIF14, KIF1B, KIF1C, KIF2A, KIF3B, KIFBP, KIRREL3, KLF12, KLF9, KLHL14, KLHL17, KLHL36, KLHL41, KLHL5, KMT2B, KMT2C, KNDC1, KPNA3, KPNA5, KRT19, KTN1, LAMA4, LAMA5,
LAMC1, LAMP1, LARP1, LASP1, LCN15, LCOR, LDLRAD4, LEO1, LETM1, LGALS8, LGALSL, LGR4, LHFPL2, LHX2, LHX4, LIG4, LIMD2, LIMK1, LITAF, LMNA, LMTK3, LMX1B, LNPEP, LNX1, LPAR2,
LPCAT1, LPP, LRBA, LRCH1, LRCH2, LRIF1, LRP10, LRP2, LRP3, LRRC3, LRRC34, LRRC45, LRRC59, LRRC8E, LRRFIP1, LRRN2, LSM14A, LTN1, LXN, LYN, LYST, LZTS2, MAB21L1, MACROH2A1, MAFG,
MAGI3, MALT1, MAML2, MAMLD1, MAOA, MAP1LC3A, MAP3K2, MAP3K5, MAP4, MAP7, MAP7D1, MAPK9, MAPKAPK3, MARCHF5, MARCKS, MARK4, MAVS, MBD1, MBD4, MBNL1, MBOAT2, MCC, MCM4, MCM8, MCOLN3,
MCTP2, MDC1, MDGA1, MDN1, MECOM, MECP2, MED12, MED12L, MED13, MED22, MEGF9, MEIS2, MEIS3, METTL21A, MFAP2, MFN1, MFSD6, MGA, MGARP, MGAT4B, MIA3, MIB2, MID2, MIDN, MIER3,
MINAR1, MINDY2, MISP3, MKI67, MLKL, MLLT1, MLLT11, MLLT6, MORC3, MORF4L2, MPC2, MPP2, MPP3, MPP7, MPZ, MPZL2, MROH1, MRPL50, MRS2, MRTFB, MSANTD3, MSI2, MSL1, MSL3, MSRB3,
MTDH, MTMR1, MTRF1L, MTSS2, MXI1, MYADM, MYBL2, MYCBP2, MYCL, MYEF2, MYH14, MYO18A, MYO1B, MYO5A, MYO5B, MYO6, MYO9B, MYPOP, NAA15, NAALAD2, NACC1, NACC2, NAV1, NBEA, NBEAL1,
NBR1, NCAM1, NCAPD3, NCAPG2, NCBP1, NCKAP1, NCOA1, NCOA2, NCOA3, NCOR2, NDOR1, NDRG3, NDST1, NDUFAF7, NDUFB3, NECTIN2, NEDD4L, NEO1, NES, NEXN, NF1, NFAT5, NFATC1, NFATC4, NFKBID,
NHS, NHSL3, NIBAN2, NIPA1, NKD1, NMT2, NOC2L, NOL4L, NOL8, NOMO2, NOTCH3, NPEPL1, NPTX1, NPY5R, NR2F1, NR2F6, NR3C1, NR3C2, NR4A3, NR6A1, NRG4, NRIP1, NRP1, NSD1, NSD3,
NSMF, NSUN2, NT5C1A, NTAN1, NUAK1, NUDT5, NUFIP2, NUP153, NUP155, NUP205, NXPE3, NYNRIN, OAS3, OAT, OGN, ONECUT2, OPTN, ORAI2, OSBPL2, OSTM1, OSTN, OTUB1, PABIR2, PADI1, PAG1,
PALLD, PALM, PALM2AKAP2, PALS2, PAN3, PANK3, PANK4, PAPSS2, PARP14, PARP9, PATJ, PAXBP1, PAXIP1, PBX1, PBX2, PCDH7, PCDHB13, PCDHB2, PCDHGC3, PCGF2, PCGF3, PCGF5, PCLAF, PCNT, PCYT1A,
PDE11A, PDE3B, PDE4A, PDE5A, PDE8B, PDLIM1, PDLIM5, PDP2, PDS5A, PDZD4, PDZD8, PEAK1, PERM1, PGM2L1, PGR, PHACTR2, PHACTR4, PHAX, PHC3, PHF13, PHF19, PHF2, PHF21A, PHF3, PHF8,
PHLPP1, PHRF1, PIAS2, PIGU, PIK3AP1, PIK3C2A, PIK3R4, PIKFYVE, PILRB, PIP4K2A, PITPNM1, PKIB, PKN1, PLAAT3, PLAUR, PLCXD2, PLEC, PLEKHG2, PLEKHG5, PLEKHH2, PLEKHH3, PLIN3, PLP2, PLS1, PLXNA1,
PLXNB1, PLXND1, PM20D1, PMP22, PNISR, PNMA8B, PNN, POLK, POLR2B, POM121, POM121C, POMT1, POU2F1, POU3F2, POU4F1, PPARG, PPARGC1B, PPFIA3, PPIC, PPL, PPM1L, PPP1R26, PPP1R9B, PPP2R1B, PPP2R2C,
PPP2R5D, PPP3CA, PPP6C, PRDM10, PRDM16, PRDX1, PRICKLE3, PRKCA, PRKCD, PRKCH, PRKD2, PRKD3, PRKDC, PROC, PROCR, PROS1, PROSER1, PRP4K, PRPS2, PRR12, PRR14, PRR35, PRR36, PRRC2C, PRRG4,
PRSS12, PRXL2A, PSMA4, PSMC4, PSMD1, PSMD2, PSME3, PSME4, PSTPIP2, PTCH1, PTGR3, PTK2, PTPN11, PTPN12, PTPN14, PTPN3, PTPRD, PTPRG, PTS, PWWP3A, PXDN, PXMP4, PYDC1, QKI, QPCT,
QPRT, QRFPR, QSOX2, R3HDM1, RAB11A, RAB11FIP1, RAB11FIP2, RAB27A, RAB29, RAB2A, RAB31, RAB3B, RABL6, RAD18, RAD23B, RAI1, RAI14, RAI2, RALB, RALGAPA2, RANBP2, RAP1A, RAP1GAP, RAP1GAP2, RAPGEF2,
RAPGEF5, RAPGEFL1, RARA, RARB, RARG, RASAL1, RASGRF2, RASGRP3, RASL10B, RASL11A, RASSF2, RASSF3, RASSF7, RB1CC1, RBM15, RBM20, RBM24, RBM27, RBM41, RBM47, RBM6, RBMS3, RBP7, RBPJ, RBPMS2,
RC3H2, REL, RELL2, REPIN1, RERE, RFK, RFX5, RFX6, RFX7, RGL2, RGS9BP, RHBDF1, RHOBTB3, RHPN1, RIC1, RIMOC1, RIMS2, RIPK4, RIPOR1, RMC1, RMND5A, RNF128, RNF145, RNF169, RNF207,
RNF213, RNF217, RNF43, RNF44, RNMT, ROBO1, ROCK1, ROCK2, RPRD1A, RPRM, RPS6KA3, RREB1, RRP1B, RSBN1L, RSF1, RTKN, RUFY1, RUNX2, RXRA, S100A10, S100A11, S1PR1, SACK1B, SALL1, SALL3,
SAMD1, SAMD11, SAMD8, SAMD9, SAP30L, SAPCD2, SATB1, SATB2, SBNO2, SCAMP1, SCD5, SCML2, SCRN1, SDC4, SEC14L1, SEC16A, SEC23IP, SEC24A, SEC24B, SEC31B, SEC62, SECISBP2L, SEMA3C, SEMA3D, SEMA6B,
SEPHS1, SEPTIN11, SEPTIN2, SEPTIN6, SEPTIN9, SERINC2, SERPINB1, SERPINB6, SERPINB9, SERTAD2, SERTAD4, SETD1A, SETD2, SETD6, SETX, SF3B1, SFT2D1, SFT2D2, SFXN1, SFXN3, SGCZ, SGMS2, SGPP2, SH3BP2, SHB,
SHLD2, SHOX2, SHROOM3, SIGIRR, SIM1, SIPA1, SKA2, SKAP2, SKI, SKIC3, SKIL, SLAIN2, SLC16A2, SLC1A1, SLC25A23, SLC25A32, SLC2A12, SLC2A13, SLC2A14, SLC30A3, SLC35E2B, SLC36A4, SLC38A10, SLC39A6, SLC44A3,
SLC45A3, SLC46A3, SLC4A4, SLC4A7, SLC7A10, SLC7A6, SLC9A7, SLC9D1, SLCO4C1, SLCO5A1, SLIT2, SLITRK3, SLITRK5, SLK, SLMAP, SLTM, SMAD2, SMAD3, SMAD6, SMAD7, SMAD9, SMARCA1, SMARCA4, SMARCC1, SMARCD2,
SMC3, SMC4, SMG1, SMIM44, SMPD2, SMURF2, SNAP23, SNAPC3, SNAPC4, SNRPD2, SNRPG, SNTB2, SNX12, SNX2, SNX25, SNX27, SNX30, SNX33, SNX4, SOCS4, SOCS6, SON, SORT1, SOS1, SOWAHB,
SOWAHC, SOX2, SOX5, SPACA6, SPAG5, SPAG9, SPEG, SPG21, SPHK1, SPINT1, SPOCK3, SPRED2, SPRTN, SPSB1, SPTB, SPTBN2, SPTBN4, SQOR, SRC, SRCIN1, SRP14, SRPK2, SRRM2, SRSF5, SRSF7,
SRXN1, SSH3, ST3GAL5, ST6GAL1, ST6GALNAC6, STAG3, STARD9, STEAP3, STK24, STK4, STOX2, STRADB, STRN, STS, STX7, STXBP2, STXBP4, STXBP5, SUGP2, SULT1A2, SUMO1, SUMO2, SUSD4, SUZ12, SWAP70,
SYNGAP1, SYNJ1, SYNJ2, SYT16, SYT3, SYTL5, TAB3, TAGLN2, TALDO1, TANC1, TANC2, TAOK1, TAPBP, TARDBP, TATDN2, TBC1D1, TBC1D4, TBKBP1, TBL1XR1, TBX1, TCEAL1, TCEAL6, TCERG1, TCF7, TCF7L1,
TCF7L2, TCOF1, TEAD1, TEAD2, TEAD3, TET1, TET3, TEX15, TEX2, TFAP2A, TFAP2E, TFCP2L1, TFDP2, TFE3, TFPI, TFR2, TGFA, TGFBR3, TGM2, TGOLN2, THOC2, THRAP3, THRB, TIMM23, TJP1,
TLCD4, TLE2, TLE5, TLK2, TLN1, TLR6, TM9SF3, TMBIM1, TMEM126B, TMEM132E, TMEM200B, TMEM248, TMEM50B, TMOD1, TMOD3, TMSB15B, TNFRSF11A, TNFRSF25, TNIK, TNK2, TNKS2, TOGARAM2, TOP1, TOP2B, TOPBP1,
TOX4, TP53BP2, TP53I11, TP53INP2, TP73, TPD52, TPD52L1, TPGS2, TPM1, TPM4, TPMT, TRABD2A, TRAF3IP2, TRAPPC10, TRAPPC8, TRIB2, TRIM2, TRIM46, TRIM56, TRIM6-TRIM34, TRIO, TRIP10, TRIP12, TRO, TRRAP,
TSHZ1, TSKU, TSPYL4, TTBK2, TTC34, TTC39A, TTC39C, TTF1, TTYH3, TUB, TUBB4A, TUBG1, TUBGCP4, TUT7, TXNL4A, TYRO3, TYW2, U2AF1, UAP1L1, UBA3, UBE2E1, UBE2E3, UBE2J2, UBE2K, UBE2Q1,
UBE2R2, UBL3, UBOX5, UBR3, UBR5, UBXN2B, UBXN7, UGGT1, UGP2, UGT8, UNC5C, UPF2, UPRT, UQCRB, USB1, USF3, USP12, USP24, USP28, USP32, USP34, USP39, USP7, UTP3, UTRN,
VANGL2, VCAN, VCPIP1, VDAC1, VEGFB, VGLL2, VGLL3, VIPR1, VMA21, VPS13A, VPS13D, WASF3, WDFY3, WDR4, WDR45, WDR55, WIPF1, WIPF2, WIPF3, WIZ, WLS, WNK3, WNT11, WNT5A, WSB2,
WWC2, WWP1, WWP2, WWTR1, XPO4, XRCC2, XRCC5, YAP1, YES1, YTHDC2, YWHAB, ZBTB2, ZBTB7A, ZBTB7B, ZBTB7C, ZC3H11A, ZC3H13, ZCCHC2, ZDHHC20, ZDHHC21, ZFC3H1, ZFHX3, ZFHX4, ZFP91, ZFPM2,
ZFTRAF1, ZFYVE16, ZHX1, ZHX2, ZIC5, ZIK1, ZMPSTE24, ZMYM2, ZMYM3, ZNF100, ZNF106, ZNF121, ZNF148, ZNF212, ZNF224, ZNF236, ZNF24, ZNF254, ZNF275, ZNF276, ZNF28, ZNF318, ZNF358, ZNF367, ZNF407,
ZNF429, ZNF43, ZNF433, ZNF440, ZNF480, ZNF493, ZNF514, ZNF518B, ZNF563, ZNF595, ZNF608, ZNF609, ZNF652, ZNF66, ZNF671, ZNF700, ZNF701, ZNF703, ZNF704, ZNF726, ZNF730, ZNF738, ZNF792, ZNF808, ZNF81,
ZNF813, ZNF827, ZNF83, ZNF85, ZNF878, ZNF888, ZNF91, ZNF93, ZNFX1, ZSCAN12, ZSWIM4, ZYG11A, ZYX

Down-regulated or lower (764):
SCARF2, RPS5, PARP1, XPO7, HNRNPH1, CDH15, CDCA4, NUP88, MGST1, GALC, MBTPS1, LY6G6F, CEBPB, CD99, HMOX1, KANSL2, PAFAH1B1, CRK, CTSB, POLR3B, SARS1, RPL5, CD46, DCTN6, TNFRSF10A,
PPP2R2A, TLN2, RPL3, RPL7, RAB39B, RTCB, ZNF839, ZNF30, CYP51A1, COQ5, BTF3L4, UNC5D, RNPEP, MMP16, BCL2L13, AURKB, SLC6A17, XPOT, WDR25, GAMT, RPL26, RPL8, MOAP1, TMED10, TMEM267,
KRTAP11-1, ZNF84, CEBPG, SEC61A1, REEP4, ETFDH, SLC35D1, EEF1G, MECR, PACSIN2, VPS37A, CDH19, POP5, FABP5, NTN1, DENND5A, RMI2, PRNP, LONRF1, COPS7A, RPS6, RPL18, SMG6, CNTN4, METAP1,
PNMA1, RGMB, CCDC25, TULP3, SLPI, TFB1M, VAPB, SLC6A9, ARF6, NAA38, RETSAT, PHB2, ERI1, ADAMTS17, ALDH5A1, RPL4, TPI1, JOSD1, USP5, MTHFD2, CINP, HSD17B7, MMAB, SUMF2, TSPO,
MIURF, SGPL1, ST7L, ZNF581, ETNK1, CACNA1B, TTLL1, MESD, TUFM, PCCB, UBB, USP11, KLC1, UQCR10, TMEM43, LEPROTL1, CARS1, XBP1, RBBP7, SSR2, PRKAB1, PPIA, DNAJB1, GUCD1, DNLZ,
ALG13, EXT1, CNTROB, ALDH4A1, ITGAE, SCO1, GALP, ALDH3A2, NDUFS2, M6PR, GLOD4, TRIM28, VPS53, GSKIP, COLEC11, ATP5F1B, INSIG1, R3HCC1, ANGEL2, KLF6, AARS1, VRK1, TKFC, WSCD1, SLC25A11,
ATPAF2, PSMD5, ABRAXAS1, YWHAE, PCK2, MRPL10, TSTD1, PRPSAP2, ABHD14B, ERGIC3, ISCU, ELAC1, RPL12, HSPA1B, MED20, KHDRBS3, C1QBP, SLC24A3, ASL, DNAL4, CRELD2, XPNPEP3, IVD, KCTD8, RPL19,
FKBP10, PARVB, BTG1, ACAD10, BPHL, DDX24, MVD, SDHA, HGSNAT, HMGN2, OVCA2, SMARCB1, BTBD6, ZC3H14, SFRP1, TLCD3A, MRPS11, CYB5D2, ENPEP, NT5M, SELENOS, ALDOC, CDH11, MYL6, IDH2,
SUPT16H, TMBIM6, TSC22D3, ZNF532, STAT5A, ABHD16A, MED11, TNKS, TM9SF1, TTC19, COL6A2, KLF10, WARS1, DPYSL3, PRRC1, BACC1, DNPEP, INKA2, CCDC117, PYCR1, ZNF875, RPS6KA2, CHTF8, HSP90AA1, SULT4A1,
LGR5, VEZT, APOBEC3C, TSR1, NCBP3, AGK, GTF2H3, ANAPC16, HTRA1, ULK2, MED31, THOC5, UBC, CPSF6, NEFM, POLE3, TSC22D1, MTHFD1L, FAM216A, ZNF772, SOX7, ADORA2B, SIAH2, PGLS, COPS3,
UNC13A, CHD1L, SENP3, PTK2B, SLC25A6, CHAC1, PRDM4, HSPA8, CEP85, ZNF783, ESCO2, RPL10A, TSEN15, RHBDD1, NBPF15, SOX11, DHX33, RHOB, AFF2, CYB5D1, B3GAT3, SMYD4, EFEMP1, RSPH3, AHSA1,
TTLL10, LIMK2, ILF2, CDCA8, RPL15, LDHB, CHMP7, PDGFRL, INTS9, NDRG1, ZNF544, NVL, TXN2, MSMB, UBE2C, DIABLO, DNPH1, YARS1, ANAPC5, SLC38A1, OS9, ASCC2, PXMP2, METTL3, DDIT3,
KLHL15, SLC30A1, EIF2D, APEX1, IARS1, SHPK, MN1, PA2G4, ELP3, ATP5MC2, SPATA7, RRP7A, MT1X, NPC2, SLC7A11, RPL39L, ZZZ3, MIS12, STC2, CDC45, TFCP2, IFRD1, CPT2, NBDY, ADIPOR2,
CBY1, ECH1, BCKDHA, RPAIN, RHNO1, THAP10, FGF13, HMGCR, ANXA7, SLC6A8, PEMT, PCBP2, RACK1, TXNDC5, PSPH, IDI1, CYB5R3, SHISA2, ADPRS, SNAP25, HSPA1A, RPSA, EIF4B, MARS1, TVP23B,
SLC1A5, GPT2, SMG9, NT5DC1, VPS25, SKIC8, RABL2B, AACS, VPS45, ALDH9A1, ACADVL, ARRDC4, MAF, DDR2, SLC1A4, KIAA0319L, RTN1, TP53, CDCA2, GSTP1, PITPNB, ZC3H10, TRIB1, ZNF266, BMP2,
NEK9, BCL7A, HDHD5, CSPG5, KDM6A, RPN2, VEGFA, NAGA, ZNF395, ING1, AKR7A2, YBX1, CPEB1, CDPF1, QDPR, SLC25A1, CPNE7, FAM120C, ADM2, PITPNA, TRIM35, NDUFA6, GID4, CLIP2, MRPS18B,
AHCY, SLC16A9, GLUL, EIF1AX, ST3GAL3, ATG7, PCDH17, PSAT1, H2AX, TRHDE, FADS2, PFAS, LOXL2, DIS3L, TNFRSF10B, ASNS, KAT14, BOD1, VIPAS39, ZNF551, LOC102724560, MCL1, TMEM97, DLST, FLII,
EIF5AL1, ESYT1, TNFRSF10D, MDH2, GUK1, WDR54, LGMN, NFYA, ALDH6A1, RIN3, NGDN, LETMD1, KLHDC2, RNF167, NRDE2, ZNF326, TTC17, FOLH1, ZNF287, BRD1, STOX1, EIF2S3, CPT1A, COQ6, RABGGTA,
ADSL, RBM23, UBE2G1, EXD2, RPL39, ACO2, METTL1, B3GALNT2, ENTPD4, RPL13A, ZFAND2A, RPL7A, CALM1, RAN, RAB2B, ZNF134, TCF19, EIF5, MEX3B, GADD45A, RPS9, PMM1, SPAG7, PPP1R12C, CLIC4,
STING1, PNPO, ARNT2, TOB2, CA5B, PPP4R3A, TRIAP1, PINX1, RPL41, PHF5A, ELP6, ASS1, ZSCAN18, MANEAL, TMEM256, CNOT7, CPVL, CARS2, CALCB, TUBA1A, CNIH3, ADPGK, TMEM179, EPHX1, EFNB1,
ERP29, KLHL42, NHSL1, CLBA1, S100A9, SLC43A2, SLC25A37, FAM149B1, POLD2, ZNF268, CAMKK2, CCDC77, DERL2, SLC25A3, ARL6IP1, PLAGL1, ZBTB35, SLC47A1, OTX2, TMEM254, C11orf96, GSTZ1, POLR1A, PARP2, SCIN,
CERS6, GARS1, GMPR2, DVL2, NFIL3, TMEM79, LRRC8D, IMMP2L, IGFBP3, EIF3L, NUDCD3, SLC7A5, TRIB3, NEFL, NSFL1C, SMIM10L1, EXTL3, CSNK1A1, COL6A1, EIF1, SLC39A14, XRCC6, MANBAL, TIMP3, ARMCX2,
NEIL2, BTBD2, TOM1L2, PGBD5, CDK4, HPS4, NIPAL3, BACE1, RPS4X, OSGEP, TAF12, MYOM2, DNAJB9, WSB1, TMEM106C, SIVA1, ZNF559, AKR1B10, SULT1A1, CCAR2, SLC7A1, SPECC1, BRF1, GABRE, NGRN,
TOP3A, KIAA0753, MSMO1, STRADA, SEL1L, MYG1, ACOT2, ABITRAM, ATXN7L3B, LTA4H, ZNF141, SQLE, NELL2, SARAF, JUN, HEBP1, PSMB6, BEST1, FEM1B, JAG1, MDP1, BCAT1, PPP3CC, HHIP, SCD,
MPRIP, PPY, BIN3, TUSC3, PFN1, EIF4A1, DYNLL1, EEF1A1, CENPV, MANBA, IFI27L1, DPM2, CTSO, COQ4, BBS4, TUBE1, NALCN, NXN, PRKAG1, NDEL1, EIF4EBP2, ST13, L3MBTL2, HMGCS1, AP1S2,
KICS2, GPBP1L1, BUD31, RBM10, LLGL1, INA, CENPM, HMGB2, TRAP1, FOS, ELAC2, TM7SF3, SESN2, DRG2, NHLRC1, TUBGCP5, PNPLA8, RRM2, LMBR1, CYB5R1, RPLP0, CYP2J2, RXYLT1, GCAT, TMEM263,
PCMTD2, RNF19B, HERPUD1, ARHGAP44, PARS2, PRPF31, TUFT1, WDR19, RPLP1, TTC5, UNG, IRF2BP2, MED6, ACOT1, ALKBH5, ERG28, DYNLT2B, SHMT2, TMEM39A, ATF4, ERLIN1, PYGL, PRMT5, GLIPR2, STX16,
CLU, CNIH4, H3-3B, PDIA4, TSFM, P4HA1, GOLT1A, ULBP1, ARFGAP3, GPX8, MRPL24, CTPS1, YWHAH, MFHAS1, RNF185, UNC119B, DHRS4, SPON1, AKR1A1, CCNB1IP1, FBXW8, CZIB, PHGDH, EPN2, SPECC1L,
MRPL40, EIF4EBP1, POLR3D, PIGH, DHRS2, AGPAT5, DDIT4, TDP1, SOAT2, TENM3, H4C15, RBM8A, FDPS, PACC1, ALDH2, GAPDH, INTS10, ARC, RAB3C, PRKCQ, BNIP3L, CKS2, G6PC3, PSMA6, DGCR6L,
SH2D4A, ZNF354C, ATXN10, AJUBA, RGS3, PSEN1, DCAKD, TARS2, COL2A1, SLC3A2, SHMT1, ASAH1, NPTX2, UBR7, H1-10, ATF3, GEMIN2, TXNIP, RPL28, TIMM22, RPL6, MAP2K4, MCPH1, FDFT1, FBXO17,
TPD52L2, H1-0, TMEM268, RPL35, FLRT2, PCM1, CKS1B, VSIG2, PNRC2, ZNF232, EIF3D, CFAP73, MKRN2, C22orf39

Gene list: GSE158834 10 V 5 PALMITIC ACID HUMAN
Study: GSE158834
